loracarbef-5073
Homo sapiens, Enrichr library Old CMAP

Set type: genes differentially expressed after treatment with a drug or compound
Resource: http://www.broadinstitute.org/cmap/

Up-regulated or higher (100):
- ABCC9 (ATP binding cassette subfamily C member 9)
- ADAM22 (ADAM metallopeptidase domain 22)
- ADRA2B (adrenoceptor alpha 2B)
- AFF2 (ALF transcription elongation factor 2)
- ALK (ALK receptor tyrosine kinase)
- AMPH (amphiphysin)
- ANKRD2 (ankyrin repeat domain 2)
- APBB1IP (amyloid beta precursor protein binding family B member 1 interacting protein)
- BAIAP3 (BAI1 associated protein 3)
- CABP1 (calcium binding protein 1)
- CAMKV (CaM kinase like vesicle associated)
- CBFA2T3 (CBFA2/RUNX1 partner transcriptional co-repressor 3)
- CD3D (CD3 delta subunit of T-cell receptor complex)
- CDH6 (cadherin 6)
- CHN2 (chimerin 2)
- CLCN7 (Cl-/H+ antiporter 7)
- CNGB3 (cyclic nucleotide gated channel subunit beta 3)
- COL1A1 (collagen type I alpha 1 chain)
- COL4A6 (collagen type IV alpha 6 chain)
- COX6A2 (cytochrome c oxidase subunit 6A2)
- CRYBB1 (crystallin beta B1)
- CSHL1 (chorionic somatomammotropin hormone like 1)
- CXCR2 (C-X-C motif chemokine receptor 2)
- DCHS2 (dachsous cadherin-related 2)
- DCX (doublecortin)
- DES (desmin)
- DOK4 (docking protein 4)
- EDN1 (endothelin 1)
- EGFL7 (EGF like domain multiple 7)
- ELOA2 (elongin A2)
- EMID1 (EMI domain containing 1)
- EXTL1 (exostosin like glycosyltransferase 1)
- FABP3 (fatty acid binding protein 3)
- FAM13C (family with sequence similarity 13 member C)
- FBXW10B (F-box and WD repeat domain containing 10B)
- FILIP1L (filamin A interacting protein 1 like)
- FOXD3 (forkhead box D3)
- FRZB (frizzled related protein)
- FXYD2 (FXYD domain containing ion transport regulator 2)
- GAL (galanin and GMAP prepropeptide)
- GPR85 (G protein-coupled receptor 85)
- GPRIN2 (G protein regulated inducer of neurite outgrowth 2)
- HFE (homeostatic iron regulator)
- HLCS (holocarboxylase synthetase)
- HMG20B (high mobility group 20B)
- HTR4 (5-hydroxytryptamine receptor 4)
- IL1R2 (interleukin 1 receptor type 2)
- IL32 (interleukin 32)
- IL36RN (interleukin 36 receptor antagonist)
- KCNJ1 (potassium inwardly rectifying channel subfamily J member 1)
- KIF25-AS1 (KIF25 antisense RNA 1)
- KLHL23 (kelch like family member 23)
- LEP (leptin)
- LGALS4 (galectin 4)
- LOC100288944
- MC1R (melanocortin 1 receptor)
- MC2R (melanocortin 2 receptor)
- MDM2 (MDM2 proto-oncogene)
- MFAP2 (microfibril associated protein 2)
- MTSS1 (MTSS I-BAR domain containing 1)
- NOP16 (NOP16 nucleolar protein)
- NTNG1 (netrin G1)
- OR1G1 (olfactory receptor family 1 subfamily G member 1)
- PARP6 (poly(ADP-ribose) polymerase family member 6)
- PARP8 (poly(ADP-ribose) polymerase family member 8)
- PFKFB4 (6-phosphofructo-2-kinase/fructose-2,6-biphosphatase 4)
- PLA2G6 (phospholipase A2 group VI)
- POLL (DNA polymerase lambda)
- POMT2 (protein O-mannosyltransferase 2)
- PRO2964
- RAB40A (RAB40A, member RAS oncogene family)
- RDH8 (retinol dehydrogenase 8)
- RETREG1 (reticulophagy regulator 1)
- RIN3 (Ras and Rab interactor 3)
- RIPOR2 (RHO family interacting cell polarization regulator 2)
- SCAPER (S-phase cyclin A associated protein in the ER)
- SEMA3B (semaphorin 3B)
- SIGLEC8 (sialic acid binding Ig like lectin 8)
- SIRT5 (sirtuin 5)
- SLA (Src like adaptor)
- SLC5A2 (solute carrier family 5 member 2)
- SPATA1 (spermatogenesis associated 1)
- SPI1 (Spi-1 proto-oncogene)
- ST7L (suppression of tumorigenicity 7 like)
- SUSD5 (sushi domain containing 5)
- TBKBP1 (TBK1 binding protein 1)
- TIMP3 (TIMP metallopeptidase inhibitor 3)
- TLX2 (T cell leukemia homeobox 2)
- TNNT3 (troponin T3, fast skeletal type)
- TOP3A (DNA topoisomerase III alpha)
- TOX (thymocyte selection associated high mobility group box)
- TRPC4 (transient receptor potential cation channel subfamily C member 4)
- TTC12 (tetratricopeptide repeat domain 12)
- TTYH1 (tweety family member 1)
- UBA6 (ubiquitin like modifier activating enzyme 6)
- ZER1 (zyg-11 related cell cycle regulator)
- ZHX3 (zinc fingers and homeoboxes 3)
- ZNF222 (zinc finger protein 222)
- ZNF225 (zinc finger protein 225)
- ZNF440 (zinc finger protein 440)

Down-regulated or lower (100):
- MX1 (MX dynamin like GTPase 1)
- MOCS3 (molybdenum cofactor synthesis 3)
- GPALPP1 (GPALPP motifs containing 1)
- CLDN14 (claudin 14)
- MGAT4A (alpha-1,3-mannosyl-glycoprotein 4-beta-N-acetylglucosaminyltransferase A)
- H3C1 (H3 clustered histone 1)
- NDP (norrin cystine knot growth factor NDP)
- BAG4 (BAG cochaperone 4)
- GLS2 (glutaminase 2)
- OR7E156P (olfactory receptor family 7 subfamily E member 156 pseudogene)
- ODR4 (odr-4 GPCR localization factor homolog)
- PUS1 (pseudouridine synthase 1)
- H4C3 (H4 clustered histone 3)
- PLCD1 (phospholipase C delta 1)
- DENND1B (DENN domain containing 1B)
- FUZ (fuzzy planar cell polarity protein)
- PAQR4 (progestin and adipoQ receptor family member 4)
- SLC35F6 (solute carrier family 35 member F6)
- TAF4B (TATA-box binding protein associated factor 4b)
- ZNF286A (zinc finger protein 286A)
- SEMA4D (semaphorin 4D)
- GNA14 (G protein subunit alpha 14)
- ALDH3A1 (aldehyde dehydrogenase 3 family member A1)
- PRKCE (protein kinase C epsilon)
- FAT4 (FAT atypical cadherin 4)
- STARD3 (StAR related lipid transfer domain containing 3)
- ZNF668 (zinc finger protein 668)
- TSKU (tsukushi, small leucine rich proteoglycan)
- ZNF408 (zinc finger protein 408)
- CTSK (cathepsin K)
- JMJD4 (jumonji domain containing 4)
- SLC18A2 (solute carrier family 18 member A2)
- CLK1 (CDC like kinase 1)
- MAGEA3 (MAGE family member A3)
- PCOLCE (procollagen C-endopeptidase enhancer)
- SMG1 (SMG1 nonsense mediated mRNA decay associated PI3K related kinase)
- SLC46A3 (solute carrier family 46 member 3)
- ADCY6 (adenylate cyclase 6)
- POLM (DNA polymerase mu)
- ZC3H3 (zinc finger CCCH-type containing 3)
- PLA2G15 (phospholipase A2 group XV)
- NFKBIL1 (NFKB inhibitor like 1)
- CHRNB1 (cholinergic receptor nicotinic beta 1 subunit)
- TMSB15A (thymosin beta 15A)
- TTC23 (tetratricopeptide repeat domain 23)
- MAPK12 (mitogen-activated protein kinase 12)
- ENTPD7 (ectonucleoside triphosphate diphosphohydrolase 7)
- MAP3K6 (mitogen-activated protein kinase kinase kinase 6)
- PRSS16 (serine protease 16)
- RHOBTB2 (Rho related BTB domain containing 2)
- POLH (DNA polymerase eta)
- CEP131 (centrosomal protein 131)
- GMEB1 (glucocorticoid modulatory element binding protein 1)
- ARHGAP24 (Rho GTPase activating protein 24)
- EFNA3 (ephrin A3)
- APOLD1 (apolipoprotein L domain containing 1)
- AKR1B1 (aldo-keto reductase family 1 member B)
- C1orf159 (chromosome 1 open reading frame 159)
- CLDN15 (claudin 15)
- HOXA4 (homeobox A4)
- SCN8A (sodium voltage-gated channel alpha subunit 8)
- KCNJ2 (potassium inwardly rectifying channel subfamily J member 2)
- CHCHD7 (coiled-coil-helix-coiled-coil-helix domain containing 7)
- PLEKHM2 (pleckstrin homology and RUN domain containing M2)
- BEX1 (brain expressed X-linked 1)
- RPH3AL (rabphilin 3A like (without C2 domains))
- TINAGL1 (tubulointerstitial nephritis antigen like 1)
- FIP1L1 (factor interacting with PAPOLA and CPSF1)
- RFNG (RFNG O-fucosylpeptide 3-beta-N-acetylglucosaminyltransferase)
- ZNF34 (zinc finger protein 34)
- IL15RA (interleukin 15 receptor subunit alpha)
- H3C3 (H3 clustered histone 3)
- IL6 (interleukin 6)
- SPATA2L (spermatogenesis associated 2 like)
- CHST11 (carbohydrate sulfotransferase 11)
- PWAR5 (Prader Willi/Angelman region RNA 5)
- S100A3 (S100 calcium binding protein A3)
- PTPN13 (protein tyrosine phosphatase non-receptor type 13)
- NLK (nemo like kinase)
- CD82 (CD82 molecule)
- KBTBD11 (kelch repeat and BTB domain containing 11)
- PTPRE (protein tyrosine phosphatase receptor type E)
- SLC4A1AP (solute carrier family 4 member 1 adaptor protein)
- HCG4 (HLA complex group 4)
- BCL2L2 (BCL2 like 2)
- RPL23AP32 (ribosomal protein L23a pseudogene 32)
- NCS1 (neuronal calcium sensor 1)
- MFSD6 (major facilitator superfamily domain containing 6)
- WNT7A (Wnt family member 7A)
- INF2 (inverted formin 2)
- CLIC3 (CLIC family member 3)
- CLEC2B (C-type lectin domain family 2 member B)
- TRAPPC13 (trafficking protein particle complex subunit 13)
- TMBIM1 (transmembrane BAX inhibitor motif containing 1)
- ZNF862 (zinc finger protein 862)
- CSF1R (colony stimulating factor 1 receptor)
- OPA3 (outer mitochondrial membrane lipid metabolism regulator OPA3)
- CLDN11 (claudin 11)
- ZNF254 (zinc finger protein 254)
- ETAA1 (ETAA1 activator of ATR kinase)
